Gene list: LJP006 MCF10A 3H-afatinib-0.12
Species: Homo sapiens
Database: Enrichr library LINCS L1000 Chem Pert
Set type: genes differentially expressed after treatment with a drug or compound
Resource: https://clue.io/

Up-regulated or higher (71):
TOB1, AKR1C2, SKAP2, KRT15, MGP, GJA1, DPYSL2, S100A8, KRT6A, TXNIP, GLUL, MAGEA3, TRIM29, CRYAB, PAPSS2, SLC15A2, ADH1B, H1-2, CSTA, RPS11, FGFR3, TUBA1A, IGFBP7, HMGN3, IL1RN,
ID3, PIK3R1, EDNRB, PLCB1, KRT7, NEAT1, CCL19, C7, PBX1, VAV3, MAGEA6, RBPMS, KRT5, RGS2, SELENOP, S100A9, ITM2A, CLU, MAOA, ADD3, SERPINA1, MAGEA1, GREM1, TSC22D3, TNFSF10,
ALDH1A1, KRT13, TMT1A, TAGLN, AKR1C1, CPVL, MAGEA12, FOLR1, TCF4, AKR1C3, ATP6V0E2, ID2, PIR, ARL6IP5, PPL, EFEMP1, TSPAN13, FAM13A, HOXC6, MGST2, DEPP1

Down-regulated or lower (85):
- ABL1 (ABL proto-oncogene 1, non-receptor tyrosine kinase)
- ALDH1A3 (aldehyde dehydrogenase 1 family member A3)
- AREG (amphiregulin)
- ARHGEF2 (Rho/Rac guanine nucleotide exchange factor 2)
- ARL4C (ARF like GTPase 4C)
- ATP2B1 (ATPase plasma membrane Ca2+ transporting 1)
- BMP2 (bone morphogenetic protein 2)
- CCL20 (C-C motif chemokine ligand 20)
- CCL5 (C-C motif chemokine ligand 5)
- CCN1 (cellular communication network factor 1)
- CCN2 (cellular communication network factor 2)
- CCND1 (cyclin D1)
- CDCA4 (cell division cycle associated 4)
- CXCL1 (C-X-C motif chemokine ligand 1)
- CXCL8 (C-X-C motif chemokine ligand 8)
- DCBLD2 (discoidin, CUB and LCCL domain containing 2)
- DKK1 (dickkopf Wnt signaling pathway inhibitor 1)
- DNMBP (dynamin binding protein)
- DUSP4 (dual specificity phosphatase 4)
- DUSP5 (dual specificity phosphatase 5)
- DUSP6 (dual specificity phosphatase 6)
- DUSP7 (dual specificity phosphatase 7)
- EGR3 (early growth response 3)
- ENC1 (ectodermal-neural cortex 1)
- EPHA2 (EPH receptor A2)
- ETV5 (ETS variant transcription factor 5)
- FHL2 (four and a half LIM domains 2)
- FOSL1 (FOS like 1, AP-1 transcription factor subunit)
- FOXD1 (forkhead box D1)
- G0S2 (G0/G1 switch 2)
- HBEGF (heparin binding EGF like growth factor)
- HES1 (hes family bHLH transcription factor 1)
- HMGA2 (high mobility group AT-hook 2)
- HOMER1 (homer scaffold protein 1)
- IER2 (immediate early response 2)
- IER3 (immediate early response 3)
- IGF2BP3 (insulin like growth factor 2 mRNA binding protein 3)
- IL1B (interleukin 1 beta)
- JMJD1C (jumonji domain containing 1C)
- LCN2 (lipocalin 2)
- LDLR (low density lipoprotein receptor)
- LIF (LIF interleukin 6 family cytokine)
- LRIG1 (leucine rich repeats and immunoglobulin like domains 1)
- MAFF (MAF bZIP transcription factor F)
- MAT2A (methionine adenosyltransferase 2A)
- MCL1 (MCL1 apoptosis regulator, BCL2 family member)
- MYBL1 (MYB proto-oncogene like 1)
- MYC (MYC proto-oncogene, bHLH transcription factor)
- NCAM1 (neural cell adhesion molecule 1)
- NETO2 (neuropilin and tolloid like 2)
- NR4A2 (nuclear receptor subfamily 4 group A member 2)
- NT5E (5'-nucleotidase ecto)
- OSBPL10 (oxysterol binding protein like 10)
- PDGFA (platelet derived growth factor subunit A)
- PER2 (period circadian regulator 2)
- PHLDA1 (pleckstrin homology like domain family A member 1)
- PHLDA2 (pleckstrin homology like domain family A member 2)
- PLAU (plasminogen activator, urokinase)
- PLAUR (plasminogen activator, urokinase receptor)
- PLK2 (polo like kinase 2)
- PPRC1 (PPARG related coactivator 1)
- PTPN12 (protein tyrosine phosphatase non-receptor type 12)
- PTX3 (pentraxin 3)
- RCAN1 (regulator of calcineurin 1)
- RGS3 (regulator of G protein signaling 3)
- RRS1 (regulator of ribosome synthesis 1)
- SATB2 (SATB homeobox 2)
- SH2B3 (SH2B adaptor protein 3)
- SLC20A1 (solute carrier family 20 member 1)
- SMAD3 (SMAD family member 3)
- SMURF2 (SMAD specific E3 ubiquitin protein ligase 2)
- SORL1 (sortilin related receptor 1)
- SOX9 (SRY-box transcription factor 9)
- SPRY4 (sprouty RTK signaling antagonist 4)
- STEAP1 (STEAP family member 1)
- STX1A (syntaxin 1A)
- SUPV3L1 (Suv3 like RNA helicase)
- TMEM158 (transmembrane protein 158)
- TNFRSF12A (TNF receptor superfamily member 12A)
- TSPAN5 (tetraspanin 5)
- TUBB2A (tubulin beta 2A class IIa)
- UPP1 (uridine phosphorylase 1)
- VEGFA (vascular endothelial growth factor A)
- ZC3H12A (zinc finger CCCH-type containing 12A)
- ZFP36 (ZFP36 zinc finger CCCH-type)
